# GW 3965

Organism: Homo sapiens
Source: Harmonizome dataset DeepCoverMOA Drug Mechanisms of Action
Set type: drug perturbation
Association: gene-small molecule associations by differential expression of gene following small molecule perturbation
Measurement: protein expression by mass spectrometry

A diarylmethane that has formula C33H31ClF3NO3. (Chemical Entities of Biological Interest Ontology, CHEBI_79995)

High expression (100):
INPP5J, SREBF1, SCD, NR1H2, ATF6B, ANGPTL4, PTDSS1, PRELID3B, PRELID1, PLIN2, TRIB3, CHPF, PIGH, NEMP2, RARA, WASH4P, FGF2, RCHY1, MCL1, ACSL3, SLC35B3, TMEM135, HMCN1, COQ10B, ABLIM3,
HECA, LYSMD2, KCNAB2, MT1L, RASSF3, GRK5, TIMM8B, ENO1, ZDHHC12, LPCAT3, TMEM39B, CDK14, SPOPL, SLF2, ZNF672, RNF166, TMEM259, BHLHE40, GFOD1, TIPE1, ZNF22, DPYD, H1-2, H2BC26, ISL2,
ELAC1, TMEM87B, FDFT1, DHRS1, ODC1, NEIL3, TRERF1, IER2, VAPA, MIGA2, PPT1, CPT1A, SLC7A11, HIF1A, DYRK2, PIGX, DRC4, YIF1B, DDIT4, MED22, AKNA, RNF138, WDFY2, HNRNPK, CEBPZOS,
CSGALNACT2, ITGB3BP, ACTBL2, MAP3K6, NAT9, MT1E, H1-0, TECR, B4GALT3, PES1, DHCR7, MID1IP1, SLC35F2, SMG9, MT1X, KDELR1, CABLES1, ACAA2, SLC25A20, CES3, MLX, CEBPB, PDSS1, BMP4, MRPL16

Low expression (100):
- DISP1 (dispatched RND transporter family member 1)
- ABHD2 (abhydrolase domain containing 2, acylglycerol lipase)
- TSPAN3 (tetraspanin 3)
- AZGP1 (alpha-2-glycoprotein 1, zinc-binding)
- ATP5F1D (ATP synthase F1 subunit delta)
- PAK5 (p21 (RAC1) activated kinase 5)
- PPHLN1 (periphilin 1)
- CECR2 (CECR2 histone acetyl-lysine reader)
- ALPK3 (alpha kinase 3)
- TMC6 (transmembrane channel like 6)
- FEZ2 (fasciculation and elongation protein zeta 2)
- STEAP3 (STEAP3 metalloreductase)
- MIEN1 (migration and invasion enhancer 1)
- CD63 (CD63 molecule)
- MXRA7 (matrix remodeling associated 7)
- RABEP1 (rabaptin, RAB GTPase binding effector protein 1)
- TPM1 (tropomyosin 1)
- SYAP1 (synapse associated protein 1)
- RABEP2 (rabaptin, RAB GTPase binding effector protein 2)
- BCL3 (BCL3 transcription coactivator)
- DCTN2 (dynactin subunit 2)
- TMEM106B (transmembrane protein 106B)
- TREX1 (three prime repair exonuclease 1)
- SEMA3B (semaphorin 3B)
- PTMA (prothymosin alpha)
- KHSRP (KH-type splicing regulatory protein)
- FHIT (fragile histidine triad diadenosine triphosphatase)
- PPP1R2 (protein phosphatase 1 regulatory inhibitor subunit 2)
- SYN2 (synapsin II)
- PDCD7 (programmed cell death 7)
- AFG1L (AFG1 like ATPase)
- PPP1R2B (PPP1R2 family member B)
- POMT2 (protein O-mannosyltransferase 2)
- IRGQ (immunity related GTPase Q)
- BLOC1S5 (biogenesis of lysosomal organelles complex 1 subunit 5)
- TPM2 (tropomyosin 2)
- C8orf76 (chromosome 8 open reading frame 76)
- UBQLN1 (ubiquilin 1)
- SIGIRR (single Ig and TIR domain containing)
- ANKRD36C (ankyrin repeat domain 36C)
- ZNF503 (zinc finger protein 503)
- FN1 (fibronectin 1)
- CCS (copper chaperone for superoxide dismutase)
- TYMP (thymidine phosphorylase)
- ZNF646 (zinc finger protein 646)
- BCO2 (beta-carotene oxygenase 2)
- PRXL2A (peroxiredoxin like 2A)
- IPMK (inositol polyphosphate multikinase)
- BLOC1S3 (biogenesis of lysosomal organelles complex 1 subunit 3)
- WASHC3 (WASH complex subunit 3)
- TNIP2 (TNFAIP3 interacting protein 2)
- OSTF1 (osteoclast stimulating factor 1)
- FZD7 (frizzled class receptor 7)
- RPLP1 (ribosomal protein lateral stalk subunit P1)
- TTC1 (tetratricopeptide repeat domain 1)
- SOD1 (superoxide dismutase 1)
- EMC10 (ER membrane protein complex subunit 10)
- CALM2 (calmodulin 2)
- REX1BD (required for excision 1-B domain containing)
- C12orf57 (chromosome 12 open reading frame 57)
- UBXN7 (UBX domain protein 7)
- RCN2 (reticulocalbin 2)
- PFDN4 (prefoldin subunit 4)
- BAG3 (BAG cochaperone 3)
- ARG2 (arginase 2)
- EPS15L1 (epidermal growth factor receptor pathway substrate 15 like 1)
- RAD23B (RAD23 nucleotide excision repair protein B)
- ENOX2 (ecto-NOX disulfide-thiol exchanger 2)
- FKBPL (FKBP prolyl isomerase like)
- VAV1 (vav guanine nucleotide exchange factor 1)
- CLTA (clathrin light chain A)
- TMEM222 (transmembrane protein 222)
- PGRMC1 (progesterone receptor membrane component 1)
- FUBP1 (far upstream element binding protein 1)
- ATAD1 (ATPase family AAA domain containing 1)
- ZNF428 (zinc finger protein 428)
- BCL10 (BCL10 immune signaling adaptor)
- PDP2 (pyruvate dehydrogenase phosphatase catalytic subunit 2)
- CD2BP2 (CD2 cytoplasmic tail binding protein 2)
- UBE2A (ubiquitin conjugating enzyme E2 A)
- PTMS (parathymosin)
- TMT1A (thiol methyltransferase 1A)
- ACD (ACD shelterin complex subunit and telomerase recruitment factor)
- PLPP2 (phospholipid phosphatase 2)
- CTSV (cathepsin V)
- CDC26 (cell division cycle 26)
- BORCS7 (BLOC-1 related complex subunit 7)
- SCAMP2 (secretory carrier membrane protein 2)
- BLOC1S2 (biogenesis of lysosomal organelles complex 1 subunit 2)
- MAGEF1 (MAGE family member F1)
- STING1 (stimulator of interferon response cGAMP interactor 1)
- IGFBP6 (insulin like growth factor binding protein 6)
- BAG4 (BAG cochaperone 4)
- EPN3 (epsin 3)
- NENF (neudesin neurotrophic factor)
- CDC25A (cell division cycle 25A)
- IGBP1 (immunoglobulin binding protein 1)
- GCSH (glycine cleavage system protein H)
- MED28 (mediator complex subunit 28)
- EID2 (EP300 interacting inhibitor of differentiation 2)

Link: https://pubchem.ncbi.nlm.nih.gov/compound/447905
